amprolium-1979
Homo sapiens, Harmonizome dataset CMAP Signatures of Differentially Expressed Genes for Small Molecules

Set type: small molecule perturbation
Association: gene-small molecule associations by differential expression of gene following small molecule perturbation
Measurement: gene expression by microarray

Increased expression (99):
- ABCC10 (ATP binding cassette subfamily C member 10)
- ABTB2 (ankyrin repeat and BTB domain containing 2)
- AHCYL2 (adenosylhomocysteinase like 2)
- APOC1 (apolipoprotein C1)
- ARB2A (ARB2 cotranscriptional regulator A)
- ARHGAP10 (Rho GTPase activating protein 10)
- AXIN1 (axin 1)
- BBLN (bublin coiled coil protein)
- BCL7A (BAF chromatin remodeling complex subunit BCL7A)
- CARD9 (caspase recruitment domain family member 9)
- CLMN (calmin)
- CLSPN (claspin)
- CYB561 (cytochrome b561)
- EEF1D (eukaryotic translation elongation factor 1 delta)
- EFR3B (EFR3 homolog B)
- ERCC2 (ERCC excision repair 2, TFIIH core complex helicase subunit)
- FAM107A (family with sequence similarity 107 member A)
- FAM3A (FAM3 metabolism regulating signaling molecule A)
- FN1 (fibronectin 1)
- GADD45B (growth arrest and DNA damage inducible beta)
- GDF3 (growth differentiation factor 3)
- GGA1 (golgi associated, gamma adaptin ear containing, ARF binding protein 1)
- GOLGA4 (golgin A4)
- HPS4 (HPS4 biogenesis of lysosomal organelles complex 3 subunit 2)
- HTT (huntingtin)
- IDH3G (isocitrate dehydrogenase (NAD(+)) 3 non-catalytic subunit gamma)
- IGFBP6 (insulin like growth factor binding protein 6)
- IGFBP7 (insulin like growth factor binding protein 7)
- INTS7 (integrator complex subunit 7)
- KAZN (kazrin, periplakin interacting protein)
- KCNS1 (potassium voltage-gated channel modifier subfamily S member 1)
- KIF5A (kinesin family member 5A)
- KMT2A (lysine methyltransferase 2A)
- LILRB1 (leukocyte immunoglobulin like receptor B1)
- LILRB3 (leukocyte immunoglobulin like receptor B3)
- LPAR1 (lysophosphatidic acid receptor 1)
- LPCAT3 (lysophosphatidylcholine acyltransferase 3)
- LUZP1 (leucine zipper protein 1)
- MAN1B1 (mannosidase alpha class 1B member 1)
- MAP2K5 (mitogen-activated protein kinase kinase 5)
- MAP3K5 (mitogen-activated protein kinase kinase kinase 5)
- MPPE1 (metallophosphoesterase 1)
- MXD4 (MAX dimerization protein 4)
- MYL10 (myosin light chain 10)
- MZF1 (myeloid zinc finger 1)
- N4BP1 (NEDD4 binding protein 1)
- NCOA3 (nuclear receptor coactivator 3)
- NDRG3 (NDRG family member 3)
- NINJ2 (ninjurin 2)
- NIPAL2 (NIPA like domain containing 2)
- OVGP1 (oviductal glycoprotein 1)
- PAK4 (p21 (RAC1) activated kinase 4)
- PARP16 (poly(ADP-ribose) polymerase family member 16)
- PBX2 (PBX homeobox 2)
- PDCD4 (programmed cell death 4)
- PIDD1 (p53-induced death domain protein 1)
- PIK3C3 (phosphatidylinositol 3-kinase catalytic subunit type 3)
- PKD1 (polycystin 1, transient receptor potential channel interacting)
- PLCD1 (phospholipase C delta 1)
- PLPP1 (phospholipid phosphatase 1)
- PSG6 (pregnancy specific beta-1-glycoprotein 6)
- PUS7L (pseudouridine synthase 7 like)
- QTRT1 (queuine tRNA-ribosyltransferase catalytic subunit 1)
- RAD54L2 (RAD54 like 2)
- RASGRP2 (RAS guanyl releasing protein 2)
- RNF167 (ring finger protein 167)
- RREB1 (ras responsive element binding protein 1)
- S100A13 (S100 calcium binding protein A13)
- SBNO2 (strawberry notch homolog 2)
- SEMA4F (ssemaphorin 4F)
- SENP6 (SUMO specific peptidase 6)
- SGK2 (serum/glucocorticoid regulated kinase 2)
- SLC10A3 (solute carrier family 10 member 3)
- SLC15A3 (solute carrier family 15 member 3)
- SLC23A2 (solute carrier family 23 member 2)
- SLC9A1 (solute carrier family 9 member A1)
- SMPD2 (sphingomyelin phosphodiesterase 2)
- SNAPC3 (small nuclear RNA activating complex polypeptide 3)
- SNX19 (sorting nexin 19)
- SS18 (SS18 subunit of BAF chromatin remodeling complex)
- SSX2IP (SSX family member 2 interacting protein)
- ST3GAL4 (ST3 beta-galactoside alpha-2,3-sialyltransferase 4)
- STX2 (syntaxin 2)
- STX5 (syntaxin 5)
- SUGP1 (SURP and G-patch domain containing 1)
- TBX2 (T-box transcription factor 2)
- TINF2 (TERF1 interacting nuclear factor 2)
- TMEM158 (transmembrane protein 158)
- TRABD (TraB domain containing)
- TRD (T cell receptor delta locus)
- TSPAN32 (tetraspanin 32)
- TTC3 (tetratricopeptide repeat domain 3)
- VPS33A (VPS33A core subunit of CORVET and HOPS complexes)
- WASL (WASP like actin nucleation promoting factor)
- XYLT2 (xylosyltransferase 2)
- YKT6 (YKT6 vesicular SNARE protein)
- ZNF337 (zinc finger protein 337)
- ZNF408 (zinc finger protein 408)
- ZSCAN9 (zinc finger and SCAN domain containing 9)

Decreased expression (100):
SERPINB10, MAGOHB, DSN1, ACTL6A, PITRM1, CHKB, BAG2, UBA5, USP39, GPR18, KDM5C, NAA50, RSL24D1, PFKFB3, HNRNPF, ZDHHC4, SPIN1, ISG15, RPL26, IL10RB, ZDHHC6, SEC61B, ECSIT, ECM1, ANKHD1,
MAD2L1, ZNF140, P2RX4, METTL22, TRAPPC11, ADAM23, RINT1, NIP7, DTWD1, CCT6A, LSP1, DENND4A, CD151, HIKESHI, RMND1, ZNF189, C2orf42, ECT2, ENTR1, CCDC15, NR1H2, LOC202181, IMPACT, FAM8A1, MACIR,
SAMSN1, FBXW4, MCTP1, HMG20A, RBL1, STXBP3, SERPINB2, TMEM183A, GPS1, ZNF107, PJA2, CCL2, INO80D, CHRNB2, SETD1B, CLDN15, TBC1D31, DPH2, ALDH18A1, APEX2, PAK1IP1, GATC, MYL12A, DHRS1, AGPS,
CDC73, NTHL1, CCNP, ZNF8, MMACHC, YEATS4, DPYD, NHEJ1, CLPX, ASB8, WASHC5, VCPKMT, ZFP30, TAF15, TP53BP2, TASL, TMEM177, ITGA10, TOM1L1, CNOT6, TRAIP, TMEM267, KRI1, PNRC1, LYZ
